# josamycin-2034

Organism: Homo sapiens
Source: Harmonizome dataset CMAP Signatures of Differentially Expressed Genes for Small Molecules
Set type: small molecule perturbation
Association: gene-small molecule associations by differential expression of gene following small molecule perturbation
Measurement: gene expression by microarray

Increased expression (99):
- ACAN (aggrecan)
- ANAPC5 (anaphase promoting complex subunit 5)
- ANP32A (acidic nuclear phosphoprotein 32 family member A)
- AP1S1 (adaptor related protein complex 1 subunit sigma 1)
- APBA2 (amyloid beta precursor protein binding family A member 2)
- API5 (apoptosis inhibitor 5)
- ARR3 (arrestin 3)
- BAIAP2 (BAR/IMD domain containing adaptor protein 2)
- BAX (BCL2 associated X, apoptosis regulator)
- BCL7A (BAF chromatin remodeling complex subunit BCL7A)
- CALCR (calcitonin receptor)
- CD24 (CD24 molecule)
- CD59 (CD59 molecule (CD59 blood group))
- CDHR2 (cadherin related family member 2)
- CDV3 (CDV3 homolog)
- CHRNA5 (cholinergic receptor nicotinic alpha 5 subunit)
- CILP (cartilage intermediate layer protein)
- COG5 (component of oligomeric golgi complex 5)
- COL4A2 (collagen type IV alpha 2 chain)
- COPA (coat protein complex I subunit alpha)
- CREM (cAMP responsive element modulator)
- CWF19L1 (CWF19 like cell cycle control factor 1)
- CYB561 (cytochrome b561)
- DDX3X (DEAD-box helicase 3 X-linked)
- ELMO2 (engulfment and cell motility 2)
- ENG (endoglin)
- EPB41L2 (erythrocyte membrane protein band 4.1 like 2)
- ERLIN1 (ER lipid raft associated 1)
- FAM13A (family with sequence similarity 13 member A)
- FAM162A (family with sequence similarity 162 member A)
- FASTK (Fas activated serine/threonine kinase)
- FOLH1 (folate hydrolase 1)
- GADD45B (growth arrest and DNA damage inducible beta)
- GALNT11 (polypeptide N-acetylgalactosaminyltransferase 11)
- GDPD3 (glycerophosphodiester phosphodiesterase domain containing 3)
- GIPC1 (GIPC PDZ domain containing family member 1)
- GJD2 (gap junction protein delta 2)
- GLE1 (GLE1 RNA export mediator)
- GNB1L (G protein subunit beta 1 like)
- HBB (hemoglobin subunit beta)
- HIRA (histone cell cycle regulator)
- HMGCS1 (3-hydroxy-3-methylglutaryl-CoA synthase 1)
- IL1RAPL2 (interleukin 1 receptor accessory protein like 2)
- ILRUN (inflammation and lipid regulator with UBA-like and NBR1-like domains)
- KDELR3 (KDEL endoplasmic reticulum protein retention receptor 3)
- KIFC1 (kinesin family member C1)
- KLF12 (KLF transcription factor 12)
- LGALS4 (galectin 4)
- LPCAT3 (lysophosphatidylcholine acyltransferase 3)
- MAGEB2 (MAGE family member B2)
- MCC (MCC regulator of Wnt signaling pathway)
- MCL1 (MCL1 apoptosis regulator, BCL2 family member)
- METAP2 (methionyl aminopeptidase 2)
- MLH3 (mutL homolog 3)
- MOB3B (MOB kinase activator 3B)
- MPZL1 (myelin protein zero like 1)
- MSH3 (mutS homolog 3)
- MYO9B (myosin IXB)
- NCR2 (natural cytotoxicity triggering receptor 2)
- NELL2 (neural EGFL like 2)
- NMT2 (N-myristoyltransferase 2)
- NPM3 (nucleophosmin/nucleoplasmin 3)
- NUDT21 (nudix hydrolase 21)
- NUP214 (nucleoporin 214)
- OCRL (OCRL inositol polyphosphate-5-phosphatase)
- P2RY4 (pyrimidinergic receptor P2Y4)
- PAOX (polyamine oxidase)
- PCM1 (pericentriolar material 1)
- PDK3 (pyruvate dehydrogenase kinase 3)
- PEX16 (peroxisomal biogenesis factor 16)
- PHEX (phosphate regulating endopeptidase X-linked)
- PICALM (phosphatidylinositol binding clathrin assembly protein)
- PIP5K1A (phosphatidylinositol-4-phosphate 5-kinase type 1 alpha)
- PLEKHG3 (pleckstrin homology and RhoGEF domain containing G3)
- PPP1R7 (protein phosphatase 1 regulatory subunit 7)
- PPP2R2B (protein phosphatase 2 regulatory subunit Bbeta)
- PRELP (proline and arginine rich end leucine rich repeat protein)
- PUS7L (pseudouridine synthase 7 like)
- RAD23B (RAD23 nucleotide excision repair protein B)
- RPL10 (ribosomal protein L10)
- SCD (stearoyl-CoA desaturase)
- SLC16A5 (solute carrier family 16 member 5)
- SLC38A7 (solute carrier family 38 member 7)
- SLC66A1 (solute carrier family 66 member 1)
- SMG7 (SMG7 nonsense mediated mRNA decay factor)
- SPTLC1 (serine palmitoyltransferase long chain base subunit 1)
- SRCAP (Snf2 related CREBBP activator protein)
- STUM (stum, mechanosensory transduction mediator homolog)
- SUPT4H1 (SPT4 homolog, DSIF elongation factor subunit)
- TCP11L1 (t-complex 11 like 1)
- TM6SF2 (transmembrane 6 superfamily member 2)
- TMED2 (transmembrane p24 trafficking protein 2)
- TNFRSF21 (TNF receptor superfamily member 21)
- TRAFD1 (TRAF-type zinc finger domain containing 1)
- TSLIG2 (tRNA splicing ligase complex subunit 2)
- U2AF2 (U2 small nuclear RNA auxiliary factor 2)
- UBE2D2 (ubiquitin conjugating enzyme E2 D2)
- VDR (vitamin D receptor)
- ZKSCAN1 (zinc finger with KRAB and SCAN domains 1)

Decreased expression (97):
PIK3C2B, FANCF, ZNF669, MTR, FAM53B, FRAT1, SKI, TSPAN32, SMARCAL1, MAP1S, COX16, HNRNPH2, SH3GL1, SFXN1, DDX54, FMNL1, DDX31, H1-10, IGSF6, ZNF804A, PSME3IP1, PLEKHM2, ZNF175, DIP2A, KLHL21,
HOMER1, SMAD7, SPIN1, DPYD, DYM, RECQL4, PNRC1, SLC8B1, TCTN2, DNAJA4, KIN, ZBED1, FBXO5, ENTPD6, GPATCH1, CSF1R, STYXL1, CERT1, MKNK2, KIF18A, TWIST1, NR1H2, LOC100272216, PCSK7, GNA12,
ATXN2, CRYBG3, ZDHHC13, ATF7IP2, TNRC6B, CHKA, TBL3, PPRC1, STRN4, CTSD, ALPK1, KIAA0753, ANKRD46, NPPA, DNM1, KIFAP3, ZNF443, ZNF33B, PRCC, SNX15, SRGAP2, NECAB3, UNKL, TTC23, UGGT2,
BATF, AHCTF1, ZNF529, KCNS1, CHORDC1, AMPD2, LOC642236, PAFAH1B3, YTHDF3, TMEM127, C9orf40, ECT2, RRP1, MMP2, RPRD2, TRIB1, ZNF189, SYNGR2, PRKRIP1, ZFYVE21, ATAT1, BCORL1
